Gene list: ADAMTSL4
Species: Homo sapiens
Database: Harmonizome dataset CM4AI KOLF21J CRISPRi Gene Perturbation Atlas
Description: ADAMTS-like 4. This gene is a member of ADAMTS (a disintegrin and metalloproteinase with thrombospondin motifs)-like gene family and encodes a protein with seven thrombospondin type 1 repeats. The thrombospondin type 1 repeat domain is found in many proteins with diverse biological functions including cellular adhesion, angiogenesis, and patterning of the developing nervous system. Alternate transcriptional splice variants, encoding different isoforms, have been characterized. [provided by RefSeq, Sep 2014] (NCBI Entrez Gene Database, 54507)
Set type: gene perturbation
Association: gene-gene perturbation associations by differential expression of gene A following perturbation of gene B
Measurement: gene expression by RNA-seq

Increased expression (271):
ABCC3, UNC13C, SLC4A9, PCDHGB3, RRAD, IQCJ, CSTL1, KCNJ5, PAX2, PAX3, ARHGAP36, TUBB8, RSPO1, HGD, PON1, LURAP1L, PDE6A, TXLNB, HTR6, USP26, ROBO4, IGFL3, CD200R1L, NANOS3, PRELP,
PGAM2, ZEB2, FLI1, LYNX1, UNC45B, PTGS1, SULT6B1, MYO1A, ATG4A, THSD1, ETV7, LDHC, KIAA1755, FGF8, GRM6, NRSN1, CD34, ATOH1, MMP20, GCKR, TRPV2, TRPV3, B3GALT2, C1orf141, TDRD1,
FSCN3, KCNE1, MEIKIN, C1GALT1C1L, HBD, CRYGB, PITX2, SAXO4, LTB4R2, ZNF225, OR2T8, SRGN, SLC2A2, TMPRSS3, ACSL5, MAGIX, C15orf62, HTR3B, TRPA1, MS4A5, ROPN1B, ZNF728, NOTCH2NLB, RAMACL, MINDY4B,
H2AC1, CFAP119, ANKRD40CL, VEGFD, GUCY1A1, SMIM38, H1-2, IRAG2, GIPC3, HNF1B, LTB, GDF6, OR2AT4, IL31RA, DAO, TSGA10IP, IRF5, CFAP99, DNAI1, RAET1E, MEP1B, PDILT, NDRG1, GJA9, NPNT,
KCNAB3, ARMC12, IL1R1, SAA2, CCR9, PRR4, C1QTNF3, ZNF257, PRRT1, TBX3, SLC9A3, RNF113B, HSPB6, GPR75, KCNC2, LRRIQ3, PSKH2, GOLGA6A, SCT, OLFML1, HPD, CALHM1, SLC52A1, SLC6A12, CYS1,
ANKRD61, CXCR5, TNN, ERMN, G0S2, NPPA, ENDOU, CTF1, SRRM5, CLC, TCEA3, SUPT20HL2, AMIGO1, POU2AF1, ENTPD3, HCLS1, INCA1, SEL1L2, IGSF10, MSMP, CCNA1, ACSS1, FBXO15, TTC24, SLC17A3,
SLC17A6, SPHKAP, DMRT2, CRYBA4, MCCD1, MUC19, KCNN4, GRIN3B, P2RX3, CATIP, FBXO47, RGS8, HLA-DOB, ITGB3, GOLGA8H, AGBL4, PRAM1, PRR15L, SLITRK1, TAS2R46, ITPKA, SLC8A3, PGM5, FRMPD1, MAPK8IP2,
THEM5, KCNH3, TTC36, CYP3A43, LRRC38, DNAJC22, IRX1, CSPG4, IRX5, CEACAM21, OR51I2, FCN1, DCST1, PLA2G4B, AHSG, LOXL4, HLA-DRB1, RDH5, MUC4, ALK, ZDHHC11B, ORMDL3, RGS6, SVEP1, ALG13,
FSIP1, ABCD3, DIABLO, TCF25, NAV3, NAXD, BRMS1, ZNF692, ZNF581, SCO1, TTF2, ARL5B, BAIAP2L2, F8, ABCB4, KIFC2, OSBPL7, RNFT1, POLR2J2, MMADHC, PACSIN2, ZNF492, RBM46, CORO1C, NIFK,
UTP3, FAM89B, PHC3, TIPE1, NDRG4, KRABD4, UGDH, MAP4K1, NBPF11, VPS50, PTBP2, WDR81, DRC10, CPM, COL12A1, TRIM27, ZCCHC3, FBXL13, PTER, CEP85L, ATP9A, CARMIL1, LEFTY2, KIAA2013, OTULIN,
FGF13, USP16, RAD18, GEM, PLAUR, MXRA7, DUS1L, ADGRL3, SIGMAR1, TRMT6, ITSN1, ZNF664-RFLNA, AQR, PCSK6, ARL2BP, SLC35A5, NINJ1, NPFFR2, DENND4C, PKD1, ZNF221

Decreased expression (117):
- NUDT8 (nudix hydrolase 8)
- HINT2 (histidine triad nucleotide binding protein 2)
- RAC2 (Rac family small GTPase 2)
- SCART1 (scavenger receptor family member expressed on T cells 1)
- AFAP1L1 (actin filament associated protein 1 like 1)
- BCAN (brevican)
- RWDD2A (RWD domain containing 2A)
- NRG4 (neuregulin 4)
- EML3 (EMAP like 3)
- FBLN5 (fibulin 5)
- RGL4 (ral guanine nucleotide dissociation stimulator like 4)
- C1orf146 (chromosome 1 open reading frame 146)
- PAPOLB (poly(A) polymerase beta)
- CFAP54 (cilia and flagella associated protein 54)
- TSHR (thyroid stimulating hormone receptor)
- OTX1 (orthodenticle homeobox 1)
- PRAP1 (proline rich acidic protein 1)
- TMSB15C (thymosin beta 15C)
- TCL1A (TCL1 family AKT coactivator A)
- NME8 (NME/NM23 family member 8)
- GBA1 (glucosylceramidase beta 1)
- CRACDL (CRACD like)
- SPACA9 (sperm acrosome associated 9)
- DNAAF1 (dynein axonemal assembly factor 1)
- CFAP52 (cilia and flagella associated protein 52)
- SCN7A (sodium voltage-gated channel alpha subunit 7)
- ARHGEF33 (Rho guanine nucleotide exchange factor 33)
- FOSL2 (FOS like 2, AP-1 transcription factor subunit)
- ACOT1 (acyl-CoA thioesterase 1)
- ABCC6 (ATP binding cassette subfamily C member 6)
- ACVR1C (activin A receptor type 1C)
- ZMYND15 (zinc finger MYND-type containing 15)
- CEND1 (cell cycle exit and neuronal differentiation 1)
- PDCL2 (phosducin like 2)
- LRRN4 (leucine rich repeat neuronal 4)
- DCLK3 (doublecortin like kinase 3)
- MRAP (melanocortin 2 receptor accessory protein)
- TTBK1 (tau tubulin kinase 1)
- AGER (advanced glycosylation end-product specific receptor)
- TF (transferrin)
- SVOP (SV2 related protein)
- TRPC6 (transient receptor potential cation channel subfamily C member 6)
- LYPLA2 (lysophospholipase 2)
- TXNDC12 (thioredoxin domain containing 12)
- TAGLN3 (transgelin 3)
- IRAK4 (interleukin 1 receptor associated kinase 4)
- SNX21 (sorting nexin family member 21)
- MLYCD (malonyl-CoA decarboxylase)
- TMEM65 (transmembrane protein 65)
- COX19 (cytochrome c oxidase assembly factor COX19)
- LAMP2 (lysosome associated membrane protein 2)
- KLHL11 (kelch like family member 11)
- SLC38A4 (solute carrier family 38 member 4)
- POPDC3 (popeye domain cAMP effector 3)
- PNMA6A (PNMA family member 6A)
- METTL24 (methyltransferase like 24)
- GGA3 (golgi associated, gamma adaptin ear containing, ARF binding protein 3)
- EEF2K (eukaryotic elongation factor 2 kinase)
- P2RY11 (purinergic receptor P2Y11)
- ZNF671 (zinc finger protein 671)
- C1orf226 (chromosome 1 open reading frame 226)
- TDP2 (tyrosyl-DNA phosphodiesterase 2)
- IGFBP2 (insulin like growth factor binding protein 2)
- NRG3 (neuregulin 3)
- RCN1 (reticulocalbin 1)
- VSTM2L (V-set and transmembrane domain containing 2 like)
- BNIPL (BCL2 interacting protein like)
- BAG1 (BAG cochaperone 1)
- TM6SF2 (transmembrane 6 superfamily member 2)
- DYNLT3 (dynein light chain Tctex-type 3)
- TPT1 (tumor protein, translationally-controlled 1)
- POLG (DNA polymerase gamma, catalytic subunit)
- GMEB1 (glucocorticoid modulatory element binding protein 1)
- PHF23 (PHD finger protein 23)
- BEX3 (brain expressed X-linked 3)
- SPG7 (SPG7 matrix AAA peptidase subunit, paraplegin)
- ZNF723 (zinc finger protein 723)
- SKAP1 (src kinase associated phosphoprotein 1)
- BAALC (BAALC binder of MAP3K1 and KLF4)
- MMP19 (matrix metallopeptidase 19)
- HYAL1 (hyaluronidase 1)
- CSRP1 (cysteine and glycine rich protein 1)
- E2F2 (E2F transcription factor 2)
- SH3YL1 (SH3 and SYLF domain containing 1)
- ACTG1 (actin gamma 1)
- VASN (vasorin)
- EIF1B (eukaryotic translation initiation factor 1B)
- ATP6V0A4 (ATPase H+ transporting V0 subunit a4)
- PCMTD2 (protein-L-isoaspartate (D-aspartate) O-methyltransferase domain containing 2)
- HASPIN (histone H3 associated protein kinase)
- BYSL (bystin like)
- HTR2B (5-hydroxytryptamine receptor 2B)
- PCSK2 (proprotein convertase subtilisin/kexin type 2)
- ENG (endoglin)
- ZSCAN31 (zinc finger and SCAN domain containing 31)
- CHRM2 (cholinergic receptor muscarinic 2)
- SNORC (secondary ossification center associated regulator of chondrocyte maturation)
- SNAP29 (synaptosome associated protein 29)
- CIAO1 (cytosolic iron-sulfur assembly component 1)
- CPEB3 (cytoplasmic polyadenylation element binding protein 3)
- EVI5 (ecotropic viral integration site 5)
- NSFL1C (NSFL1 cofactor)
- RPL29 (ribosomal protein L29)
- FUOM (fucose mutarotase)
- TSC22D4 (TSC22 domain family member 4)
- LSM5 (LSM5 homolog, U6 small nuclear RNA and mRNA degradation associated)
- VCPKMT (valosin containing protein lysine methyltransferase)
- ISCU (iron-sulfur cluster assembly enzyme)
- VBP1 (VHL binding protein 1)
- COX15 (cytochrome c oxidase assembly factor COX15)
- MDP1 (magnesium dependent phosphatase 1)
- TSPAN7 (tetraspanin 7)
- CHEK1 (checkpoint kinase 1)
- CALR (calreticulin)
- IQCB1 (IQ motif containing B1)
- TMX1 (thioredoxin related transmembrane protein 1)
- BUD23 (BUD23 rRNA methyltransferase and ribosome maturation factor)
